# CRCGN008_HEPG2_24H:G14

Organism: Homo sapiens
Source: Harmonizome dataset Carcinogenome Chemical Perturbation Carcinogenicity Signatures
Set type: small molecule perturbation
Association: gene-small molecule perturbation associations by differential expression of gene following small molecule perturbation
Measurement: gene expression by L1000 assay

withaferin-a 10.0 um perturbation at 24 h in HEPG2 (Carcinogenome)

Increased expression (1000):
TRAPPC6A, CCNA1, PPP1R13B, NFKBIE, UBE2L6, SLC27A3, GHR, MMP2, NPDC1, PTGS2, EML3, GFOD1, TERT, IFNAR1, BPHL, C2CD2, CAPN1, CIAO3, TENT4A, BUB1B, IL1B, PIK3CA, FBXL12, FUT1, NOTCH1,
UBQLN2, CEBPD, CPSF4, ITFG1, TRIM13, DYRK3, BTK, KIFBP, NR1H2, BZW2, SHB, TGFB3, DNM1, FOS, CAB39L, PRKCQ, SOCS2, PRKX, MAMLD1, IGFBP3, P4HTM, RFNG, H2BC21, TCEA2, MSRA,
NGRN, JCAD, EPN2, DFFA, WASHC5, ARL4C, LOXL1, PRR15L, POLM, SH3BP5, CBR1, FAIM, GPC1, COL4A1, CTSD, FCHO1, HTRA1, RAC2, PTK2B, ALAS1, GADD45A, SOX2, CSNK1E, PRKAG2, PLA2G4A,
CORO1A, RGCC, PLP2, APOBR, ADCYAP1R1, EDN1, RAB21, LRRK1, TSC22D3, BAMBI, HSPA1A, DUSP11, ADGRG1, GNAT2, AMELY, ICAM5, NMU, NIT1, CCL2, H2BC6, COLEC10, GRIN2A, CYB561, C5AR2, RAI14,
ATP11B, KIAA1614, LOC124900193, DPH2, FAABTP, MOCS1, LYN, MSLN, PTGIR, EMC10, NOL3, TIMP2, ZFR2, KCNA1, DGKB, GHRH, TBXA2R, DGKA, CPLANE1, THSD4, KHDRBS2, LPAR3, TAS2R3, ZIM3, PTPN1,
SLC35A1, PLA2G2F, UNC13A, ANGPT2, NT5E, PTPRK, PMAIP1, PTMS, STX4, KLHL1, PMM2, RB1, KIT, ARPIN-AP3S2, CTNND1, FEZF2, GBX2, MMRN2, MUC1, YTHDF1, TMEM143, GABRA4, ST8SIA3, TBX5, SYNDIG1,
HINFP, GPR12, WRNIP1, SCAI, BACE2, PAF1, ACVRL1, SNX7, EPN3, SCN3A, ZBTB3, CD9, GJD3, GDF3, ST3GAL5, ZNF221, CA7, PTPRU, NEUROG3, GNAT1, IMPG2, NHERF4, CAMK1D, C2CD2L, SPINT1,
GAS6, ZNF154, SAMD4B, CYSLTR1, TIMM50, RFTN1, P2RY4, PRDM14, MAPK7, SERPINB2, KCNB1, ITGA5, NTRK1, TRHR, SLC9A3, SV2A, MAGIX, SLC9A2, ATP6V1B1, KIAA0408, PARP6, MUC16, TAS2R4, TFAP2A, CHST4,
LCN2, NR5A1, HPGDS, STK10, TMEM204, TRIM46, LIN37, RGS19, RASA3, USP27X, RTL8A, RIC3, GRAPL, E4F1, AIPL1, ZNF235, RIPK4, MMP9, DRD1, SLC27A6, NEUROG1, PRRG3, NOPCHAP1, KCND1, NEU2,
OPN1MW3, SCN3B, NRXN3, AIFM2, MSI1, SLC34A1, IFT22, OR10H3, IQGAP1, OMP, SYP, KIF26B, GRIK4, ROBO3, FAM246A, SCN8A, PDE6H, FGFR2, ZBTB16, STMN3, CLEC5A, TOM1L2, DMTF1, INSRR, HPSE,
KCNJ5, G6PC2, BNC1, EHD2, PCLO, TREH, ANXA1, GUCA2B, GPATCH2L, TMEM158, NXPH3, PCDHGA11, AURKB, EYA3, PRELP, MAPK11, NMBR, BDKRB1, MOK, PACC1, IKBKE, ACOT13, SLC5A2, PRDM9, PRKCE,
ZNF623, KLK15, DNMT3A, GBA3, TCF7L1, GRIN2B, HSF1, CDHR5, CACNA1C, SLC30A4, N4BP3, DOP1B, PRKG1, AJAP1, SORCS3, LTB, OR2C1, TDRD12, DUSP4, TLX2, ZNF696, SLC16A2, LPAR2, HTR1E, FRMPD1,
CABP5, PTPN7, NVL, RRH, RPS6KA6, HMOX1, PHAF1, BTNL2, RGPD1, PDE5A, CLDN14, PGAP4, AMELX, KCNH6, HCN4, LRRTM2, RHBDL1, COQ8B, FRMPD4, TRIM56, CDPF1, POU6F2, NPR1, GPR75, GHSR,
FGF5, DLK2, EFR3B, OR3A3, AGAP2, SSTR3, RIMS1, GPR176, JAG2, KERA, NHERF2, H2BC17, CHRM2, CPLX3, HLX, AP3B2, SLC28A1, AANAT, SORBS3, GPR50, CYP4B1, MAP7D3, CRX, DIPK2B, ZNF132,
TRPM6, ZNF362, CAMKV, FGF23, LDOC1, HRK, NOVA2, FOXH1, BEST2, TLR3, MSR1, DOT1L, SPAM1, IMPG1, GABRQ, MYO16, CRYBA4, GNL1, ZNF250, CEP41, PRKCI, PCK1, LMAN1L, CYCS, VAV3,
MMP13, CELSR1, PROP1, IPO13, ADIRF, HAO2, ZNF74, UGT1A8, PLAAT2, GPR85, GJA5, ROM1, AQP7, XRCC2, TBX1, SULF1, TESK1, ADORA2A, IFT38, CHRNG, HSFX2, PTPN14, MTFR1, CSF1, EPB41L4A,
TEF, POU4F3, KCNB2, DCUN1D4, CHRNB4, DNAJB5, ARHGEF16, SPIDR, EPAS1, CA4, PROZ, PCDHGC3, H2BC12, NACAD, S1PR2, GNRH1, B3GALT2, UNC5B, FLT1, KITLG, ESM1, EMILIN2, ZBTB7C, GPR21, CABP2,
RBM8A, NEUROG2, EPS8L1, HS3ST3A1, SIGLEC6, CASP10, KCNA10, SCIN, CAMSAP2, ZNF749, TMEM259, MAU2, H1-5, IFT54, SBDS, SLC1A3, ARMCX4, ETV3, MC4R, ALX3, SH2D3A, RBFOX2, HOXA2, TES, AVPR2,
APOL5, CACNA1F, HUNK, NOTCH4, SIGLEC9, SYNPO2, ANKH, DCAF4, SLC16A8, HROB, GCNT4, IL36R, PPARD, MEAK7, SIX6, ZFPM2, A4GNT, NPHP1, SLC1A7, LBX1, IKBKB, HTR3B, CETN1, CRYGA, VTCN1,
INSL5, PRICKLE3, FSCN2, ANO2, SLC4A3, P2RX6, CD1D, RBPJL, CDC42EP3, PLXNB1, GABRG3, SOX18, CACNA1E, NDST3, SLC22A13, SYT13, NMUR1, TACR3, TRIM49B, CALCR, VGLL1, ZNF589, SPIN2A, TBX6, TNFAIP8L2-SCNM1,
SPON1, USH2A, RFPL3, ACE, TAS2R13, ARHGEF15, PAX1, NXPH4, NTNG2, CRLF2, ALDH7A1, ZNF557, GJB4, KRT32, MYCT1, KCNF1, ADAM11, OR1E1, LHX3, NAB2, MC5R, PCDHB1, SH2B3, HEBP1, ZBTB48,
IL25, SCN4A, WNT5B, PTGDR2, CRB1, ONECUT1, OXCT1, CDKL1, ZNF157, DKK3, USP53, POU3F4, PINLYP, VN1R1, SARM1, APBB3, SPTBN2, KL, INHBC, HOXA3, SH2D3C, QPCTL, OPRD1, MED9, MOGAT3,
SLC17A4, KRT3, HCRTR1, TREM2, PCDHA6, NECAB2, HTR7, CYTH2, RGS17, ZNF780B, ZNF549, SSTR4, CALCRL, VENTX, CD200R1, MS4A2, ZNF34, HOXA6, HOXB8, ERN1, H2BC3, PTCD2, RASL10A, GJA9, IFNA5,
RFX3, RPS6KA2, B3GALT4, DENND1B, SEPTIN5, RNF44, ADAP2, TEK, ZNF286A, ESR2, EPHA7, FZD1, KIRREL1, MCHR1, RNF17, EPHA3, MOB3B, BEX4, SNAI1, CNOT3, WNT6, VHL, NTN1, TOR1A, GABRB2,
GRM6, JPH2, MACO1, TAS2R8, GUCY1A2, PHC1, DNAI4, LUZP4, GUCY2D, CCNH, NEU3, TASL, TREML2, SMIM40, KCNJ14, GRK1, ISYNA1, ANKS1B, ENTREP2, SLC6A9, MLLT1, IVNS1ABP, MAGEB3, SRI, XRCC3,
HPCAL4, LIN7B, SLC24A4, PTPRF, CCDC106, H4C7, HS6ST1, AKT3, GABRR1, PIK3R3, SAMD14, CDK3, ADCYAP1, GRM5, GNL2, FST, SLC2A11, SWAP70, KRT37, PARM1, BRME1, GCGR, BAIAP2, UST, TNFRSF6B,
RCBTB2, TEP1, PSME3IP1, ADAMTS13, PTPRN, IL22, RAPGEF3, DUSP21, KRTAP2-3, ADAMTS12, DCSTAMP, LRIT1, RAG1, SLC22A2, LOC100652777, TMEM40, CDADC1, PSG2, PTH1R, KCNJ9, GPRC5D, FLCN, ZBED2, CAVIN1, VSX1,
ADCY2, ARHGAP22, OPRK1, OR3A2, OR3A1, GNB3, LOC124904395, CACNG2, ACVR2B, MUS81, PLA2R1, CACNA2D1, FGF12, ATG12, TNFSF18, ZNF816, GREM1, PSG5, RPGRIP1, OR2H1, FOXD1, GPR45, ZNF440, MYBL1, CHRNA3,
LTC4S, FOLR3, GPR63, NPVF, ZNF80, ARHGEF17, SNX13, ARHGAP8, WNT3, ZNF234, ADRA1A, KCNJ4, HES2, SCRT1, AKAP5, ZKSCAN4, BRSK2, CTDSPL, BAG3, ELF4, PCDHA2, BMP10, ZNF701, OR5I1, ASCL3,
GTF2IRD2B, TCEANC2, ZNF471, SSTR2, OR2J3, LGALS13, TACR2, TRHDE, PDE12, ANKRD55, TIPARP, BRS3, UCP1, FGF14, CRYBA2, SLC2A4, CBFA2T3, CNOT4, PRH1-TAS2R14, TUT1, TULP2, RHEX, RASL11B, EMX1, PRDM12,
RALYL, ATP8B3, TLN1, RAPGEF1, PURG, MBTD1, KCNE1, TAS2R16, TRPC5, AP4E1, NPBWR2, MGAM2, FLT4, PCDHGA1, ZHX3, CCDC144A, GPR132, RGS10, ARHGEF9, PRSS16, NCS1, PACS1, MKRN3, CLIC5, SEMA7A,
PCDH12, GTPBP10, KCNE2, MC3R, SCARF1, FGD2, H2BC15, KCNK5, PLPPR4, SCG3, RAG2, CNGB1, PDE6C, TAS2R7, KMT2D, PNMA3, NHLH2, TBC1D30, EXPH5, USP7, TMEM212, NPHS1, AICDA, ABCA1, KLF8,
MAGEC3, SLC15A3, B3GALT1, RIPK1, TBC1D17, CRHR2, TCP10L, PRAMEF10, NIPSNAP3B, AMH, MSTN, EFCAB14, LUC7L, IGFBP5, OCM2, PAPOLB, GPR173, MAP3K7CL, CRYBB1, PRAMEF13, SLITRK2, PTGS1, EXD3, BARX1, H2AC7,
CAPN9, BHMT, MAGI2, CCRL2, CSPG5, CIITA, SPATA31A3, TRIM3, DBF4B, MLNR, TNFSF15, JPH3, GP9, TULP3, CDX4, RNASE6, HSPB3, IL1RAPL2, PDPN, CRIP2, PTTG2, PKD2L2, RFPL1, NALF1, CACNB3,
PLG, OR10J1, FGF8, KLK8, MTM1, CCDC30, CCNK, CCR9, CAMTA2, ADAMTS20, STARD5, CLDN7, ZNF500, CYP4A11, TBX4, RXFP3, KCNAB1, OR2B2, TIE1, THRB, ZNF215, LRTM1, NR2E3, TCIRG1, SEMA3D,
ACTL6B, FZD10, RAD21L1, NOX3, MTNR1A, SLC6A12, EDN2, TEX12, DCAKD, STIMATE, DRD3, CAMK2A, ZNF710, CAV1, ACSM2A, PLXNA2, NPY4R2, WNT1, NNAT, SOX14, RAB3B, PRMT8, AOC1, TAF1C, GRM7,
NGB, SIRT4, MMP24, HECW1, GJB5, LMX1B, DPYSL3, TAS2R9, SIRPA, NYX, TAAR5, NIPAL3, CYP26A1, ZIC3, B3GALT5, JHY, NMRK1, TNP2, RGL4, STXBP5L, PLCH2, PIK3R5, SZT2, PCDH11X, ADAM18,
TAGLN3, SLCO1B1, PTPN21, TEX13A, PSG6, KDM6B, KCNH1, TP53BP2, DPYS, LOC124906280, PXDN, OSBPL7, PRAMEF12, FAM153A, FLT3LG, GDPD3, EMSY, ADH1A, ATP1B4, PPIL6, GDAP2, HOXD12, SCN2A, FOXE3, TNFSF8,
STYK1, WNT7B, CHRFAM7A, CDCP1, OR1F1, ACAN, CHRNA4, THPO, LGALS12, CNTNAP3B, GIPR, FKBP4, HTR1A, ZNF804A, EYA2, TTC22, CBR3, ERCC5, OR7C1, NTN3, PRX, LOC102723996, VAMP1, HTR6, RPS5,
ELMO3, PAFAH2, SPTLC3, PRDM5, SPRED2, DRP2, DNAAF3, SLC22A8, UPB1, OR1G1, GALNT8, METTL2A, IL17F, KCNMA1, UBE2J1, SLCO3A1, HDAC9, HILPDA, SEMA3E, GPR37L1, MASP1, DGKI, KCNQ4, PODNL1, ANGPTL3

Decreased expression (1000):
STAMBP, TCTN1, SNX6, ENOPH1, SACM1L, FASTKD5, SKIC2, MRPS2, INTS3, SUV39H1, CDC20, PPP2R3C, ZDHHC6, TCERG1, TIMM9, HSD17B11, DHRS7, ANKRD10, PSMG1, CRYZ, ADI1, ADO, CASC3, RPIA, PCCB,
MRPS16, LBR, PIK3R4, GDF15, PUF60, ANXA7, B4GAT1, CDK4, TXLNA, TM9SF2, AFG3L2, CDC25B, PARP1, NNT, CCNA2, SDHB, ASCC3, PEBP1, STUB1, THAP11, PCBD1, EAPP, STK25, CD320, AMDHD2,
PGM1, ACOT9, SLC35B1, TWF2, HDAC2, GAA, POLE2, GTPBP8, RPP38, CLTC, MRPL12, ETFB, PSMD10, VAT1, STMN1, NCK2, SPAG4, ICAM3, PSME1, PLOD3, CASP7, SRP54, CARMIL1, GALE, DDB2,
MYC, RNASE7, PNKP, UBE3C, PKIG, PROS1, SLC25A13, IBTK, TSEN2, CNDP2, LRRC20, IARS2, MLEC, ABCF3, CAPNS1, ARFIP2, MNAT1, IDE, RBBP4, SEC23A, HAT1, MAP3K4, TBCB, SCCPDH, LRPAP1,
PLEKHJ1, TSPAN3, CDK1, OLA1, MRPS7, TRAPPC3, GRWD1, POLR2I, MBIP, PLS1, PAFAH1B3, CEBPA, AKR7A2, LYRM1, DYNLT3, PGAM4, HNRNPH2, ZNF518A, ATMIN, CHPT1, FKBP3, BLVRA, POLR1A, TMEM147, POLA1,
GABPB1, JPT1, MELK, KDM1A, ECHS1, CCT7, ERH, SEC61A1, RSU1, MTG1, YTHDF2, C2CD5, ELAVL1, SNX17, PSMD3, WDR1, ERO1A, PSMB3, PCNA, HSD17B10, PECR, GCA, DAZAP1, LOC124907782, BLMH,
CCP110, TLCD3A, MYLK, ABCB6, PSME2, CHMP4B, TIMM17B, FBXO7, HDAC1, UROS, TSPAN4, ODAM, MEMO1, AAR2, SYNGR2, SCAND1, ZNF274, SLC19A2, TMCO1, ALDH1A1, SRSF9, TGFBR2, OTUD3, MRPL19, BUD23,
ABL1, NFKBIA, FIS1, GCFC2, TMX1, LANCL1, SNAPC1, DDX3Y, CSTF3, DCPS, ACTR10, MARCKSL1, FABP5, ASF1B, TOP2A, DHX29, EIPR1, BCL7B, PTER, GET1, IST1, MICU2, RRAGA, UBP1, CCT4,
PUM2, HEATR3, PCM1, XPO1, PMF1-BGLAP, MBNL3, YWHAQ, CMC2, RXYLT1, COPB1, LGMN, AGA, BNIP3, SNRPC, SKIC8, RHOT1, SLC25A46, SHOC2, ZNF586, ZFYVE16, RNPS1, FTL, DCTD, TSPAN6, C5,
TSPAN14, CASP3, TTC27, GFUS, VDAC1, NEK4, GTF2A2, MAPK1IP1L, HMGA2, ASAH1, NIPSNAP1, GALNT1, R3HCC1, TRPC4AP, PLK1, SUZ12, AGMAT, MUL1, FPGS, USF2, CLPX, ZNF443, TIMM23, MAPK13, EPB41L2,
SLC5A6, TUFM, LAGE3, PIH1D1, PPP1R8, USP33, SLC2A6, SELENOF, ADNP2, SF3B5, CHEK2, PRPF39, KDELR2, TMED2, NEDD8, LYPLA1, P4HB, AKAP8, RPL41, RNF220, CHMP6, XPNPEP1, ANAPC5, PIP4K2A, TOP2B,
EMID1, WDR43, ALG6, ATP1B1, PPP1CA, RPLP0, RUVBL1, CHSY1, NAE1, TMEM135, UTP20, NUTF2, LASP1, GEMIN2, NUP43, WDR11, GCSH, TMEM267, PTGES3, RPS18, COQ3, UQCR10, KRT10, GMFB, DSG2,
SBNO1, PTPN12, ASPSCR1, RPL23A, S100B, IQGAP2, SSNA1, DMAC2L, ANXA5, TARBP1, COCH, NRIP1, ADAM10, BECN1, SUMO4, PLEKHB1, HNRNPR, MPZL1, VPS26A, PCYT2, ARPC1A, SLC39A6, SUPT16H, ETV4, DUS1L,
HKDC1, GPN1, SUPV3L1, URM1, SARS2, COQ2, ABCE1, PXMP2, CDC123, PPM1H, NT5DC2, UBA2, MGST2, PRPF18, DHRS11, UBE2C, IMPA2, ANKRD17, UBE2D1, TACC3, BIRC5, RPL32, ZNF106, RUVBL2, DNAJC10,
RPS23, PPIC, PRKCZ, TBC1D3G, RPS27, SLC2A8, SRSF3, PPM1G, NELFB, RTRAF, RPS6KC1, TFDP1, RPN2, SNRPF, RPS27L, RPN1, SLIRP, PTCD3, TMUB2, IPO5, MAPK6, TRAPPC12, RPS15A, COPZ1, SEC16A,
NUP133, VAPA, NDUFA1, GMDS, TIMM13, GCNT3, NFS1, DAG1, PSMD8, PGRMC1, GLB1, EIF4H, RBM14-RBM4, PPIA, EIF3B, CNOT7, NAP1L4, SLIT2, NXT2, PDIA5, NCOA4, U2SURP, BST2, TRMT61B, STAT1,
NUP54, PLIN3, DCK, NRBF2, RNMT, PARP4, ENDOG, TXNDC5, UBA6, COX6B1, PTGDS, ELF2, KANSL1, TFB1M, NUBPL, UBE2E3, IGFBP1, TMEM106C, VPS4A, ATF5, SRMS, IFRD2, RPS10, ARHGAP19, ACAA1,
CEP43, CPVL, GLRX, EEF1A1, RPL39, SMYD5, NRDC, GATB, GTF2H5, TCEAL4, MAGED1, RPS15, PLP1, WDR18, UBB, FGL1, MARCHF7, SEC13, SACS, EML4, RPL7A, LRRC40, DHRS2, EEIG1, PPA2,
SNRPB, PPIP5K2, CCL18, DIABLO, ARL6IP4, PRNP, VWA8, PPP4R1, NUDC, LOC112694756, AATF, SGPL1, RAN, RHOB, SAA4, RPS3A, PSMA3, YTHDF3, RALY, MRPS35, GRSF1, SNRNP25, TCIM, CHST11, OXSM,
SERPINA3, NPLOC4, RPS17, ENTPD6, GNPDA1, SEC23IP, GUF1, EPRS1, PEPD, APPL1, RAB5IF, RPS2, ATOX1, HLA-DMA, CAPN7, HNRNPF, YRDC, COG4, MID1IP1, MORC4, ALDH18A1, PSRC1, KIF14, CENPA, NDC1,
NAV3, ASNS, RPS19, GPS1, ZBTB11, ZNF32, PRKAR1A, FUBP3, TRIP12, HOMER1, GTF2E2, PPP2R2A, EDF1, ARF5, CDKN2A, GMPPA, UTP18, DNAJB1, AACS, UBE2M, TRIM28, SEH1L, LAMP2, CCT3, RPL7,
TGFBR3, NPR2, LOC128031832, ATP13A2, MRPL23, EBNA1BP2, IL32, RCBTB1, ANAPC1, USP22, HSPA4L, STX18, UBE2N, RPS4X, DDX54, SLC25A10, ARMCX5, PRMT3, AGTPBP1, PEF1, NDUFA3, COMMD1, COL9A3, CARM1, EIF4EBP1,
MAP2K2, RAB7A, PHB1, HNRNPA2B1, REV3L, ARGLU1, BLCAP, CHI3L2, SREK1, MYBPC1, QDPR, MKRN2, UGDH, TTC38, WDR7, RWDD3, VKORC1, DDB1, PYGL, ITGB5, IFT81, KDM3A, SERBP1, AZIN2, XPO6,
NARS1, POMGNT1, DENR, HNRNPD, EIF4E, PPARG, TCFL5, RPS29, BAZ1A, LSM2, LRIG1, PPP1CC, ATP6V0E2, CD58, KIAA0232, STOML2, WSB2, RBM42, LACTB2, SSR2, BLOC1S1, LAIR2, CDKN3, COPS4, TOMM34,
RPH3AL, PIP4K2B, MTX1, CD151, COASY, MORF4L2, RBKS, SCAF8, BUB3, CRY1, ARHGAP5, SNX24, FOXO4, ASB9, PMPCA, MAP3K1, ZNF146, MYCBP, MYDGF, PYROXD1, PDIA6, CENPN, HDDC2, CPSF6, BCAS3,
HNMT, SEPHS1, SOAT1, UBE2E1, RELB, GET3, PPFIBP2, RPS26, HOOK2, TOMM22, TMEM33, POLR2D, IER3, FUT8, UQCRQ, UBE2A, FBXO11, NDUFB3, COMMD8, C1GALT1, TLE1, PDK3, GDE1, EFHD2, ECHDC1,
BBX, KDM3B, KRR1, DNM1L, TARBP2, GAMT, CENPB, RPS27A, PSMC6, EXOSC9, PPARGC1A, PTP4A2, NUDT19, CTSC, LHPP, TXNDC9, WAPL, MED24, AXIN1, RFX7, ATP5MC1, GYS1, RAB4A, BZW1, MARCHF8,
COMMD3, ATF6, AGR2, SUB1, GALNT10, PRPSAP1, MAP2K3, P3H1, RPL9, COX17, PRPS2, TBC1D16, THAP12, CNIH1, RBM6, DLGAP5, G3BP1, ARF4, HMGCS1, CCDC59, MACROH2A2, LARS2, SNX10, PIGG, COMMD3-BMI1,
KPTN, COPG1, MPHOSPH9, BTBD3, STT3A, ATG9A, ATP6V0B, DTYMK, SLC41A3, SPTAN1, SLF2, ITPA, ERP29, TMEM185B, RNF4, PARG, LANCL2, PRMT1, ARHGAP12, NCSTN, INTS13, TRMT11, EDC4, GOLPH3, EMC8,
SKAP2, TRAPPC2L, YIF1A, DECR1, DUSP10, NIT2, USP6NL, ZMYM2, ZCCHC24, RIOX1, TLR4, DCLRE1A, HMG20B, AGPS, PAQR3, TRAK1, SIAH2, C4BPB, RPLP1, ZNHIT3, NR1D2, SPTBN1, ZDHHC24, TSNAX, TEFM,
USP1, COLGALT1, OAZ1, ANAPC10, EWSR1, CAPZA2, CST3, CAPZB, SLC38A6, CLTA, BABAM2, PLOD1, GADD45GIP1, DRAP1, ENPP2, LRBA, POMP, MCRS1, HNRNPDL, ATP6V0C, TMEM38B, BAG2, ADGRE1, NPM3, HNRNPU,
MXRA8, TECR, ACTG1, CDCA3, RPL37, RETSAT, PSMA6, SDHC, SMAP1, SSR1, LOC124908558, MED23, GCDH, PTPN20, FDFT1, ECI2, RPL36AL, GPX2, MRPS30, TESC, MEAF6, EMC9, DARS2, EMC6, AP1AR,
PSMB1, RHOF, SCML2, LGALS7B, INPP5A, PEX3, COX6C, SRSF2, LPGAT1, ETNK1, HSPBP1, GPATCH8, MUC7, ODF2, ARPC4-TTLL3, CAPRIN1, LGALS3BP, MSX1, SIX1, RETREG3, MRPL42, IFT25, APPL2, AMFR, PSMD14,
LDHD, P4HA2, S100A9, GTPBP6, CMTM6, NPC2, ST6GALNAC2, CCL13, ATP5PD, TRIAP1, POTEF, TDG, GLT8D1, NPTN, HMGXB4, SMIM10L1, PSAT1, SLC22A3, TBP, BIN3, CAMKMT, ZNF593, AKR1B10, TOR1AIP1, DDX46,
WDR83OS, FAF1, VCP, BNIP2, CXCL6, NCOA1, TSLIG3A, ANP32E, FBXL4, RMDN1, MTCL1, EHBP1, ROPN1B, RPS6, RNASEH2A, SNF8, RPL36, RCC1L, GOLGA3, NUP210, HYOU1, BCLAF1, ALDH9A1, SP3, PCBP4,
IGFLR1, CRTAP, GLRX5, SMG8, RPS12, PARP2, ATP5ME, HDAC3, LYZ, SEMA4D, SFPQ, APRT, SLC6A14, ZEB2, MTX2, SOCS6, RPS24, NOL11, IPO4, MED28, PIR, NEMF, DEK, TRAPPC8, SMG5,
ASXL2, TBC1D4, SUCO, SGCB, HOXB7, CH25H, TOMM70, MLH1, SND1, ITIH2, PAXIP1, RFC2, C1S, UQCRC1, PPP3CB, ACTA2, ANO10, ATP1A4, PITRM1, NECAB3, LONP2, UGT2B28, PAQR4, CAAP1, DNAAF2,
YARS1, ERAL1, POP5, SPDL1, MAEA, DHX15, RTCB, PIGK, HACD3, SNRPD2, PRCP, MSL1, GABARAP, PTOV1, RPP30, FDXR, ATAD3A, TMEM11, CAPN3, SRPRB, CRLF1, SRRD, GALK1, CTPS1, KIN,
MDH1, SCARB1, CSE1L, PRSS3, SPCS1, KAT5, CUEDC2, RPL13A, POLG2, NCLN, MIA, SMN2, CTBP1, PSPH, REEP5, COIL, SEC24C, ANP32A, GSTM5, PPA1, FLVCR2, HPRT1, RPS7, EIF2B1, SNRPG,
RAI1, GPC3, FZD7, REEP4, ATP5IF1, PCF11, RPAP3, PHYH, MACF1, NUP98, CHL1, RPS6KA3, SNRNP40, DCAF17, RBBP7, CNOT9, TPM1, FARS2, ASDURF, HLA-DRB4, SLC27A2, ALX1, ATG14, SLC30A10, GGNBP2
